Cd8 Mait Peripheral Blood GSE120847 1
Homo sapiens, Enrichr library RNAseq Automatic GEO Signatures Human

Study: GSE120847
Set type: genes differentially expressed between conditions of a GEO RNA-seq study

Up-regulated or higher (250):
ABC14-864958H18.2, ABCA2, ABCB10, AC007256.5, AC025335.1, ACSM3, ACTG1P1, ADAM8, ADGRG5, ADORA2A, ADPRH, AK2, AL513523.1, AL513523.2, AMN1, ANAPC2, ARHGEF18, ARHGEF5, ARMCX4, ASB16, ATG4C, ATPSCKMT, BATF, BCKDK, C11orf24,
C22orf15, C3AR1, C6orf52, C8orf44-SGK3, CALML4, CASP7, CATSPERE, CCAR2, CCDC167, CCDC184, CCR2, CCRL2, CD160, CD2, CD27, CD74, CD8B, CENPU, CGN, CHCHD6, CINP, CISD1, CISD3, CMTM4, CNOT1,
CORO2A, CRTC2, CTC-454I21.3, CTD-2331H12.8, CTD-3138B18.4, DALRD3, DCAF12, DDIAS, DHRS1, DNAH1, DUSP23, DUSP8P5, EFNB1, EHD3, EIF2B4, ELK1, EMILIN1, ENO3, ENOX2, ENTPD5, FAM216A, FAM217B, FASTKD4, FBXL9P, FBXW8,
FCHO1, FMC1-LUC7L2, FUNDC1, FUT8, GGH, GLYCTK, GMPPA, GNB1L, GNGT2, GORAB, H2AC25, IFFO1, IKBKE, IL15, IL15RA, IMMP2L, INVS, KCNA3, KCTD11, KIF18A, KLC2, KLHDC9, KPTN, LCP2, LDAH,
LMAN2L, LRRC20, LSM12P1, LTBP4, LY6G5B, LYPD3, MAP3K10, MB21D2, MBLAC1, MELTF, MPRIP, MRPL19, NAPSA, NDUFAB1P1, NECTIN3, NFKBIL1, NIPSNAP3B, NKAPD1, NLRC5, NPHP3-ACAD11, NR1H3, NSDHL, NT5M, NTAQ1, OSTM1,
OXLD1, PARP3, PARS2, PCBD1, PDCD7, PDK2, PDZK1, PEX10, PGAP2, PGAP3, PICK1, PIGN, PIGQ, PJA1, PLPP6, POMGNT1, PPAN, PPIAP16, PPP1R3B, PRAG1, PRIM1, PRMT6, PRSS30P, PTPMT1, PXYLP1,
RAB3A, RAB43, RAB6B, RAB8A, RBM45, RCAN1, RCBTB1, RCN1P2, RFESD, RFX5, RNF146, RP11-1023L17.2, RP11-34P13.15, RP11-493L12.6, RP11-51F16.9, RP11-613M10.8, RP11-756A22.7, RP4-614O4.11, RPL38P4, RPL4P6, RPS2P32, RRP7BP, SAC3D1, SCAND2P, SEL1L3,
SH3BP5L, SIPA1L3, SKP2, SLC20A1, SLC27A3, SLC29A1, SLC2A8, SLC31A1, SLC44A3, SMG8, SOCS7, SPG21, SPRING1, SPTBN5, SSR4P1, ST6GAL1, STAMBP, STS, SURF6, SVIL2P, TLNRD1, TMA16, TMC8, TMEM164, TMEM177,
TMEM268, TMEM80, TMEM86B, TMSB4X, TNFSF8, TNIP3, TNPO3, TRAF3IP3, TRAJ17, TRBV15, TRBV5-1, TRIM16, TRIM32, TRIP10, TRMU, TTLL1, TUSC2, TYMS, UBA52P6, UBASH3A, UBE2J1, UNG, UQCRC1, UVSSA, VDAC2P2,
VIPR1, VN1R1, VN1R108P, VPS18, VPS35L, VWA8, WASH6P, WDR47, WNT11, XPC, ZCWPW2, ZDHHC12, ZFYVE19, ZGLP1, ZNF101, ZNF132, ZNF133, ZNF175, ZNF25, ZNF337, ZNF354C, ZNF41, ZNF461, ZNF837, ZNRF2

Down-regulated or lower (250):
XPR1, MOK, KRTAP16-1, TPST1, KIF11, SLC36A4, PKD1L3, AL589743.1, CTD-2207O23.3, FGD6, BEX3, MAPT, KAT6A, KIF13A, NBPF14, PALLD, IRGM, ZNF540, EEF1DP3, PDP2, CYP51A1, GFOD1, DAB1, LINC02898, PLCG2,
SEC63, REL, SLC22A23, RAI14, B4GALT5, GATA6, SVIL, TRBV7-3, TMEM167B, LIX1, MDM4, DUSP4, TSKU, CLIC4, HPD, HNRNPUL2, DBF4, STIMATE, ANKRD22, ELL2, ZNF280C, HCN1, CADPS, PIWIL2, ZNF555,
ABAT, ZSWIM3, KALRN, TMED5, NPR3, RPS6KB1, CIB2, RP3-499B10.3, C16orf95, AC017035.2, H2BC21, DNAH9, ASCC1, AC129492.1, ZNF483, CTC-539A10.7, FOSB, AC110926.4, TMEM200A, DHFR, ESR1, SLC9A7, CTNNAL1, CDON, CBLN3,
ARHGAP8, RP11-381O7.3, MICALL1, CPAP, GPHRA, HEMGN, DSEL, NPIPA7, ZNF621, NMD3, HIVEP2, IRF4, TAS2R43, IGF2BP3, CFAP263, DAP3P2, RP1-34B20.21, RPL3L, AL354828.1, UBXN2A, AREG, ZIM3, SENP2, ZNF285, RPS19P3,
ZNF629, TAF9BP1, KCNK3, GNG4, CCNT1, ZFP91, CCT6A3P, PPP1R10, CCT6A2P, SMPD3, ETV3, RP11-532F6.2, CYRIA, CCNA2, RP11-157G21.2, RP11-277P12.6, CDCA8, ZNF331, TVP23A, RP11-567O18.1, MFSD11, CASZ1, INO80, REPS1, EDA,
NOCT, OPN1SW, FAM153B, CBX3P3, RP5-862P8.2, DAGLB, LSAMP, RNF115, DTX2P1, RP11-673D15.8, C1S, GOLGA8R, ZNF148, DDI2, DPY19L2P1, LIPC, GNRHR, CMAHP, NR4A2, PPP2R3A, PMAIP1, ZNF367, GABRP, KCNMB1, CLMB,
JAKMIP3, VCL, FNDC7, EEF1B2P3, STX1A, AC002553.4, YWHAQP6, KHDC4, TNNC1, NBPF15, SIGLEC9, QSOX2, ARHGEF38, TAMM41, HACD1, ZNF470, NOTCH2NLA, ROCK1P1, COLGALT2, RGSL1, CENPS-CORT, USP16, CPSF2, STON1, HNRNPUL2-BSCL2,
ABTB2, PABIR3, SLX4, AC074141.3, CDNF, P4HA1, NONOP2, RP11-51L5.5, TWNK, LCMT2, PPIL4, CTD-2616J11.11, RGS18, USPL1, HS2ST1, DNAH12, FXR1, WHRN, UBE2F-SCLY, BLTP3B, GDF5-AS1, BRDT, PTTG2, CTSV, RRAS2,
RP11-213G2.3, CYP4F22, CTA-963H5.5, NDUFAF4P1, TNFRSF19, WNT9B, SNTN, FANCD2, MARS2, MFSD2A, RPL7AP60, TRAK1, MBOAT1, HMGB1P19, ZNF136, NPHP1, KATNAL1, RP11-313P13.4, SAYSD1, CLDN14, PPARG, PIGA, GAPDHP42, ADCY9, STK33,
ZBTB10, FAM120A, SMG1P3, CENPO, ATAD2B, EYA3, RP11-106D4.3, DOLK, CFAP210, ABCC9, BUB1, CTPS1, LANCL2, B3GNT5, ZNF630, TIAM2, ASH1L, FAM13C, IFIT6P, CEACAM8, ZNF177, RADX, TEX2, RP11-43D4.2, ZNF827
